# BMS-195614

Organism: Homo sapiens
Source: Enrichr library LINCS L1000 Chem Pert Consensus Sigs
Set type: genes differentially expressed after treatment with a drug or compound
Resource: https://maayanlab.cloud/sigcom-lincs/#/Download

Up-regulated or higher (248):
SATB2, TNNT1, ITPA, PDZK1IP1, RRS1, DUOX2, DNASE1L3, OAT, PALLD, NBEAL2, HEPH, EMILIN1, SLC23A2, RAB27A, EPHX1, COL1A2, CSNK2A1, PGGHG, AOC1, DSG1, LRRC17, HYAL1, SMAD1, S100A9, CEACAM5,
GPX2, ACTN1, SRPX, TYMS, KRT1, AKR1B10, CALML4, MICAL1, CIAO2B, HMGB2, CEACAM6, ABHD6, MGAM, AKR7A3, HDHD3, TOX, HSPA6, DLK1, SPINK4, ROBO1, VEGFA, TCN1, EIF1AY, TCF21, LSS,
NQO1, JAM3, S100A12, AURKB, SLC2A3, LCN2, PDGFRA, ZNF274, TPM4, AFP, PHLDA1, EPHB2, TJP3, CXCL3, FXYD2, ENO2, CREB3L1, MUC2, CDH17, IL10RB, SHB, PITX1, DES, KLF4, C1QA,
CKM, GMDS, GSTA4, IL32, CDS2, AKR7A2, CLEC7A, CTSB, COL6A2, DDX21, ANG, AHCYL1, MB, COG2, TYMP, TMEM230, PAPSS2, PI3, COG7, TMEM38B, CLNS1A, POF1B, TNNC2, STUB1, ZMYND8,
FOSL2, SULT1C2, PHLDA2, IL2RG, COL6A1, CRNKL1, FCGBP, GPR35, CXCL12, ADAT1, CCNB1, NBL1, CSTB, MYL2, C7, S100A8, ACAA1, RHCG, NSFL1C, NAGK, SNX5, SNAI2, PRSS3, OGFOD1, ALDH2,
GADD45G, TTN, GJA1, VIL1, GALNT6, VILL, PEG10, PAK1, SNRPB, APOA2, ZNF91, LTF, SUCLA2, HMOX1, KLHL41, ANKRD27, KLF6, CLCA1, GDPD3, P3H2, HAS2, LGALS4, RNF24, TCEAL4, SPRR2B,
GSTP1, WFDC1, UAP1L1, TNNI2, CKB, NEBL, LY6D, DIAPH2, RNASE6, STEAP1, L1TD1, RESF1, CDC25B, PKIG, ARG1, PDZRN3, AK1, GATA6, FCN1, IL7R, SERPINA1, LGALS2, ACTA1, CAPG, MLPH,
LYZ, SRC, EPHX2, PANK2, TPI1, CSRP3, LSP1, DACH1, CENPU, S100A7, NQO2, MARCKS, TYRP1, RPS4Y1, IMPA2, DOCK10, DCTD, SCNN1A, KRT20, PFKFB3, SLC7A11, OLFM4, SLURP1, SNX7, STAR,
SELENBP1, SERPINB2, ANP32E, PPID, MYH2, DACT1, SERPINB1, ACOX2, CEACAM1, ALDH3A1, FZD5, TRIB2, PMEL, DDC, ZNF185, TFF1, HLA-DPA1, MYL1, TUBB2A, AUTS2, CRCT1, S100P, AMDHD2, EPS8L3, MYO15B,
PRKCQ, IGLL1, VPS16, PEG3, UBE2G2, BBOX1, HSD11B2, RGS1, BCL2A1, CST7, COL6A3, DCLRE1C, TBX3, HPCAL1, FXYD6, PTTG1IP, TRIM16, ACAA2, SIRT3, PCNA, FERMT1, RHOB, NFATC3

Down-regulated or lower (244):
VTCN1, GAD1, SERPINI1, ALOX15B, LMO2, BBX, ELMO1, SHROOM2, CYP1B1, GABARAPL1, GOLGA8A, TFPI2, NCAN, MET, ARL6IP5, FGF1, CD40, YBX3, ISG15, TIAL1, CHGB, WASF1, RUNX1, TARP, L1CAM,
PPP1R1A, TRAM1, SEL1L3, NFIB, SPOCK1, CASP2, PFDN4, LY6E, PLAAT4, TCIM, CFH, ACYP2, TMSB15A, DCLK1, LSM5, MOAP1, IFIT1, MAOA, KRT10, SNAP25, SC5D, TDO2, CP, CRIP2, NRN1,
MEOX2, SCARB2, GSTM3, TSPYL5, PFDN5, HABP2, SUCLG2, DNAJC6, SCRG1, ELOVL5, APOD, KRT18, KRT7, ALOX5, GRIA2, GBP2, AMIGO2, TGFA, NR3C1, KRT23, AQP1, IFIT2, FOXA1, BASP1, LEPR,
OLIG2, FAM3C, WASL, REEP1, PIK3R1, CSNK1A1, ANXA1, RTN3, PPP2R2B, UCP2, TAC1, CLGN, MFAP3L, KCNS3, SCG3, PPL, IFI6, CCL4, EFNA1, PDE10A, DST, KLF9, TMEM100, ACKR3, BMI1,
TMEM47, EGFL6, EIF5A, NKX2-2, TAPBP, ALCAM, ATP5MC2, MX1, GPM6A, TFPI, GNAS, ITIH5, LEMD3, TXNDC9, ENTPD3, UBR7, GANAB, TMEM255A, HOXC6, CD200, APOL1, SLC2A5, NTRK2, PLPPR1, CREB3L2,
CDCP1, LMO3, PUF60, MXRA5, TXNIP, TAGLN3, C4BPA, SV2C, ALDH1A3, FZD6, OLFM1, KIAA0040, CCDC86, BMP7, TNFSF10, ARHGAP29, SLC43A3, ATP5MG, COBL, PENK, OLFML2A, VPS51, HLA-DOB, OSMR, MICB,
ELK3, MGP, SMARCA2, SLC25A5, CSNK1G3, RAB1B, SLC1A3, EGR2, SERHL2, SCG5, NRXN3, NT5E, NLGN4X, OSBPL10, ARCN1, DPF2, PROM1, DBI, ATP5F1E, NCALD, TRIM8, IRX5, HNRNPL, CSPG5, THBS2,
CLEC2B, BEX1, ANKRD12, FAM13B, NOTCH2NLA, HTATIP2, CHRDL1, NR1H3, PRAME, ELF5, MEF2C, TENM1, LIMCH1, NNMT, KRT17, HOXC10, GUCY1A1, SYT1, RTN1, CXCL6, CXCL14, SAT1, DRAM1, TRAPPC3, RPS27L,
TMEM87A, DNAJA3, LPL, MMP7, GABRP, PTGIS, CDH6, HSPA8, AQP3, ADO, SFXN3, ZNF22, OAS2, SLC4A4, STMN2, TGM2, PDCD4, TACSTD2, EIF2S3, CYB5R2, CRYM, CCL8, SFRP4, CCL18, SQOR,
NSG2, IRS2, HAUS3, NPTX2, UGT2B28, PLPPR4, ADGRG6, SV2B, PPA1, CDKN2C, GPR37, MAP7, PTHLH, SIKE1, CYBA, C3, MFAP5, APLP2, PLAAT3
